Organism: Rattus norvegicus
Source: Enrichr library DrugMatrix
Set type: genes differentially expressed in rat or human cells and tissues after a compound
Resource: https://ntp.niehs.nih.gov/drugmatrix/

Up-regulated or higher (265):
Abi1, Acp5, Acta1, Adora3, Ahcy, Akr1a1, Alox15, Alox5ap, Anapc5, Anxa1, Apoe, Arap1, Asic3, Asxl1, Atp5mc2, Atp5mc3, Atp5pb, Atp6ap2, Babam2, Banf1, Bri3, Bzw1, C17h6orf62-ps1, C1qa, C1qb,
C1qbp, C1qc, C5ar1, Ca3, Canx, Capn15, Casq1, Cavin2, Cbln2, Ccng1, Cd36, Cd48, Cd63, Cdc25b, Cept1, Ckm, Clns1a, Col4a1, Copa, Cope, Cox5a, Cox8b, Csrp1, Ctbp1, Ctla2a,
Ctsd, Ctss, Ctsz, Cul3, Cxcl12, Cycs, Dapk1, Degs1, Dek, Dhrs11, Diaph1, Dlat, Dnase1l3, Dnmt1, Dot1l, Dstn, Emc10, Exosc4, F5, Fads1, Fcgrt, Fcna, Fcnb, Fech, Fermt3,
Fgf9, Fgl2, Fhl1, Flna, Gdi2, Ghdc, Gja1, Glod5, Golga7, Gp5, Gpx3, Gsta2, Gstm1, Gstp1, Gypc, Hacd2, Hck, Hemgn, Herpud1, Hmga2, Hnrnpa1, Hp, Hrg, Hspa8, Hspb6,
Idh3g, Ifngr1, Igfbp5, Inhbe, Irf9, Itm2c, Ivns1abp, Jagn1, Jtb, Katnbl1, Pnp, Lamp2, Laptm4b, Lars1, Lbr, Lcp1, Ldha, Ldhal1, Lgals3bp, Lgalsl, Lilrb4, LOC100125365, LOC120101643, LOC366772, Lrba,
Macrod1, Macroh2a1, Mdh2, Med1, Micos10, Minpp1, Mogs, Mpst, Mrpl17, Mrps5, Mrto4, Mybpc1, Mybpc2, Myh9, Nedd4, Nedd8, Nkg7, Notch2, Npc2, Npm1, Nptxr, Npy, Nup35, Nxt1, Ola1,
Orai1, Oser1, P2rx1, P4hb, Pabir1, Papss1, Pcna, Pcolce, Pdia3, Pdia4, Pdlim1, Pecr, Pgk1, Phb2, Pilrb2l2, Pla1a, Pld2, Plrg1, Ppa1, Ppif, Ppp1cc, Ppp1r18, Ppp2r1b, Ppp4r3a, Prc1,
Prdx2, Prg2, Prkar2a, Prps1, Prr14, Psma1, Psma6, Psmb7, Psme1, Psmg1, Pttg1ip, Rab11b, Rab8b, Rack1, Rad23b, Raly, Rasa3, Rb1, Rbpms2, Rexo2, RGD1561181, Rheb, Rpl10, Rpl10a, Rpl12,
Rpl23, Rpl29, Rpl6, Rps19, RT1-Da, Sdhb, Sec22b, Selenof, Selenop, Selenow, Selp, Septin5, Serping1, Serpini2, Sh3bgrl3, Shmt2, Slain2, Slc25a3, Slc38a2, Slc48a1, Smpd1, Snx3, Sparc, Sparcl1, Spcs3,
Srd5a3, Srgn, Srm, Ssr2, Stk10, Stt3b, Swi5, Tagln2, Tcp1, Tfrc, Thada, Timm13, Timm23, Tle5, Tln1, Tmed10, Tmed2, Tmed7, Tmed9, Tmem14c, Tmem38a, Tmem97, Tnc, Tnni2, Tpm2,
Tpm4, Tram1, Trim28, Tsc22d1, Tspan3, Ttyh3, Tubb4b, Txn1, Tyms, Tyrobp, Unc119, Urod, Vcam1, Vps25, Vwf

Down-regulated or lower (335):
Acly, Acta2, Akap17a, Akt2, Alad, Alas2, Amfr, Anapc11, Anapc15, Anp32a, Anp32e, Ap1s2, Arhgap11a, Arhgap45, Arl4a, Arl5c, Arpc1a, Arrb2, Asb6, Atg101, Atp1b3, Atp2b1, Atp5f1a, Atp5f1c, Atp5po,
Atp6v0b, B3GNT1, Bach1, Baz1b, Bcas2, Blk, Bloc1s2, Bnip3l, Bpgm, Brpf1, Bst1, Btf3, Btg2, Bud31, Ca2, Calm2, Calm3, Carhsp1, Cbll1, Cbx5, Ccdc47, Ccl6, Ccni, Cd37, Cd53,
Cd74, Cdc45, Cdh1, Cdk1, Cdkn3, Cdr2, Cdv3l1, Chd3, Churc1, Cib1, Cic, Clk3, Clta, Cma1, Cmtm7, Cndp1, Cnn2, Cnot10, Cnot8, Cnp, Commd8, Copz1, Cotl1, Cox17, Cox7a2l,
Coxfa4l3, Cr1l, Creg1, Csde1, Cstb, Ctse, Cxxc5, Dalrd3, Dazap1, Ddx39a, Ddx54, Dennd4b, Dhrs1, Dnajc9, Dpp4, Ebf1, Ece1, Eef1b2, Eif2s1, Eif3h, Erp29, Ewsr1, Ezr, Fam111a, Fam120a,
Fbl, Fbxo11, Fbxo9, Fen1, Fmnl1, Fmnl3, Fth1, Fundc1, Furin, Gabarap, Gda, Gga3, Ggh, Git2, Glcci1, Gle1, Gmfg, Gnb1, Gng2, Gpsm3, Grk2, H2ax, H2az2, Hal, Haus4,
Hbs1l, Hdgfl2, Hip1r, Hmbs, Hmgb1, Hmgn1, Hmgn3, Hnrnpk, Hnrnpm, Hspa5, Idi1, Ifrd2, Ikzf5, Il16, Ip6k1, Isca1, Ivd, Jak3, Jchain, Kat2b, Kcnn4, Kdelr1, Khk, Kif15, Kifc1,
Klhl24, Kntc1, Lamp1, Lamtor2, Lamtor4, Larp4b, Lcn2, Lgals3, Lig1, Lig4, Limd2, Lmo4, LOC120102456, LOC312678, LOC685548, Lrg1, Lsm14a, Lsm5, Lsp1, Luc7l2, Lyl1, Lyz2, Maf1, Memo1, Mier1,
Mki67, Mkrn1, Mmp14, Mmp9, Mpp1, Mrps12, Mrps35, Msh2, Msl2, Msrb1, Mta2, Mthfd2, Mvd, Mxd3, Mybl2, Nap1l1, Ndufa3, Nid2, Nop53, Nucks1, Nudt16l1, Nup210, Pan3, Park7, Pcbp1,
Pglyrp1, Pik3cd, Pip4k2a, Pkib, Plbd1, Pnrc1, Polr2g, Popdc2, Prkd2, Prkd3, Prpf38b, Prpf39, Prph, Prpsap2, Prr13, Psma2, Psma4, Psmb3, Psmb4, Psmc4, Psmd13, Psme2, Psme4, Pth2r, Ptp4a3,
Ptpn18, Ptpn6, Pts, Puf60, Rab24, Rab4b, Racgap1, Ralgps2, Ran, Rassf5, Rbbp7, Rbm10, Rbm39, Rcor1, Rere, Rfc3, Rnaset2, Rnf10, Rnps1, Rpl32, Rpl35a, Rpl39, Rps10, Rps11, Rps17,
Rps20, Rps3a, Rps6, Rps8, Rpsa, Rrm1, Rsad2, Rsrc2, S100a4, Sec23b, Selenoh, Septin1, Septin9, Serbp1, Sertad2, Sf3b2, Sft2d1, Sit1, Slc16a1, Smad5, Smap2, Snrpb, Snw1, Snx2, Son,
Sox4, Spc24, Spop, Srrm2, Ssb, Stat2, Stk38, Stmn1, Sub1, Syk, Syvn1, Tacc3, Tardbp, Tbca, Tcf19, Tcof1, Tcp11l2, Thrap3, Tlnrd1, Tmcc2, Tmem131l, Tmem134, Tmem263, Tmpo, Tnpo3,
Top1, Tor1aip1, Tpcn1, Tpt1, Trak2, Trappc1, Trpm7, Tsc22d4, Txnip, Uba2, Ube2b, Ubxn6, Ucp2, Uhrf2, Unc93b1, Uqcrh, Usf2, Usp7, Vdac2, Vim, Vsir, Wbp1l, Wbp2, Wdr1, Wipf1,
Xpo7, Ybx1, Ybx3, Ypel3, Ythdf1, Zc3h7a, Zfand6, Zfp36l1, Zfp36l2, Zmat2

Gene set: Irinotecan-5 mg/kg in Saline-Rat-Bone marrow-1d
